Pentamidine (isethionate)_H4
Homo sapiens, Harmonizome dataset Tahoe Therapeutics Tahoe 100M Perturbation Atlas

Pentamidine (isethionate) perturbation in H4 cell line (Tahoe Therapeutics)

Set type: drug perturbation
Association: gene-drug perturbation associations by differential expression of gene following drug perturbation
Measurement: gene expression by RNA-seq

Increased expression (100):
- IGFBP3 (insulin like growth factor binding protein 3)
- VIM (vimentin)
- COL6A3 (collagen type VI alpha 3 chain)
- TMSB10 (thymosin beta 10)
- FTL (ferritin light chain)
- HSP90B1 (heat shock protein 90 beta family member 1)
- B2M (beta-2-microglobulin)
- FAM13A (family with sequence similarity 13 member A)
- HILPDA (hypoxia inducible lipid droplet associated)
- HSP90AB1 (heat shock protein 90 alpha family class B member 1)
- CALR (calreticulin)
- TRA2A (transformer 2 alpha homolog)
- HYCC1 (hyccin PI4KA lipid kinase complex subunit 1)
- RPS8 (ribosomal protein S8)
- ZNF395 (zinc finger protein 395)
- GNPDA1 (glucosamine-6-phosphate deaminase 1)
- HELZ (helicase with zinc finger)
- TIMP3 (TIMP metallopeptidase inhibitor 3)
- RPS19 (ribosomal protein S19)
- KCNMA1 (potassium calcium-activated channel subfamily M alpha 1)
- GOLGA4 (golgin A4)
- RAI1 (retinoic acid induced 1)
- IGFBP5 (insulin like growth factor binding protein 5)
- DDIT4 (DNA damage inducible transcript 4)
- TMSB4X (thymosin beta 4 X-linked)
- CD109 (CD109 molecule)
- RPLP2 (ribosomal protein lateral stalk subunit P2)
- TFG (trafficking from ER to golgi regulator)
- OGA (O-GlcNAcase)
- ZCCHC7 (zinc finger CCHC-type containing 7)
- LMNA (lamin A/C)
- BACE2 (beta-secretase 2)
- CADM1 (cell adhesion molecule 1)
- MMP12 (matrix metallopeptidase 12)
- CXCL8 (C-X-C motif chemokine ligand 8)
- PCBP2 (poly(rC) binding protein 2)
- CNOT2 (CCR4-NOT transcription complex subunit 2)
- TMEM41B (transmembrane protein 41B)
- RAB7A (RAB7A, member RAS oncogene family)
- GPR173 (G protein-coupled receptor 173)
- MT1X (metallothionein 1X)
- MYOF (myoferlin)
- KHDRBS1 (KH RNA binding domain containing, signal transduction associated 1)
- S100A10 (S100 calcium binding protein A10)
- RAB6A (RAB6A, member RAS oncogene family)
- TTC3 (tetratricopeptide repeat domain 3)
- RPL36A (ribosomal protein L36a)
- RPS3 (ribosomal protein S3)
- PSMD14 (proteasome 26S subunit, non-ATPase 14)
- SEC61G (SEC61 translocon subunit gamma)
- KMT2E (lysine methyltransferase 2E (inactive))
- SRP54 (signal recognition particle 54)
- EIF3B (eukaryotic translation initiation factor 3 subunit B)
- SUPT5H (SPT5 homolog, DSIF elongation factor subunit)
- TNKS (tankyrase)
- CALM1 (calmodulin 1)
- RPL13A (ribosomal protein L13a)
- SEC23A (SEC23 homolog A, COPII component)
- CDC27 (cell division cycle 27)
- CBX3 (chromobox 3)
- ANKIB1 (ankyrin repeat and IBR domain containing 1)
- ARF4 (ARF GTPase 4)
- GNAS (GNAS complex locus)
- ESYT2 (extended synaptotagmin 2)
- MXI1 (MAX interactor 1, dimerization protein)
- DYRK1A (dual specificity tyrosine phosphorylation regulated kinase 1A)
- COPA (coat protein complex I subunit alpha)
- HSPA5 (heat shock protein family A (Hsp70) member 5)
- RBPJ (recombination signal binding protein for immunoglobulin kappa J region)
- FHIP1A (FHF complex subunit HOOK interacting protein 1A)
- LDHA (lactate dehydrogenase A)
- ARL6IP1 (ARL6 interacting reticulophagy regulator 1)
- EGFR (epidermal growth factor receptor)
- GPBP1 (GC-rich promoter binding protein 1)
- MEF2A (myocyte enhancer factor 2A)
- RPL19 (ribosomal protein L19)
- TBC1D23 (TBC1 domain family member 23)
- SASH1 (SAM and SH3 domain containing 1)
- RPS12 (ribosomal protein S12)
- EYA1 (EYA transcriptional coactivator and phosphatase 1)
- PUM1 (pumilio RNA binding family member 1)
- EIF2AK3 (eukaryotic translation initiation factor 2 alpha kinase 3)
- MON2 (MON2 regulator of endosome-to-Golgi trafficking)
- RELCH (RAB11 binding and LisH domain, coiled-coil and HEAT repeat containing)
- HSPA9 (heat shock protein family A (Hsp70) member 9)
- CHCHD2 (coiled-coil-helix-coiled-coil-helix domain containing 2)
- COL5A1 (collagen type V alpha 1 chain)
- RPS4X (ribosomal protein S4 X-linked)
- TP53BP1 (tumor protein p53 binding protein 1)
- ZNF146 (zinc finger protein 146)
- USP3 (ubiquitin specific peptidase 3)
- RPL27 (ribosomal protein L27)
- FNIP1 (folliculin interacting protein 1)
- ACBD3 (acyl-CoA binding domain containing 3)
- CLEC1B (C-type lectin domain family 1 member B)
- KDM2A (lysine demethylase 2A)
- RACK1 (receptor for activated C kinase 1)
- RPL37 (ribosomal protein L37)
- PPP1R15A (protein phosphatase 1 regulatory subunit 15A)
- GLS2 (glutaminase 2)

Decreased expression (100):
- CD44 (CD44 molecule (IN blood group))
- ITGA2 (integrin subunit alpha 2)
- GAPDH (glyceraldehyde-3-phosphate dehydrogenase)
- FNDC3B (fibronectin type III domain containing 3B)
- KYNU (kynureninase)
- NAMPT (nicotinamide phosphoribosyltransferase)
- TGFBI (transforming growth factor beta induced)
- ASPH (aspartate beta-hydroxylase)
- SLC7A11 (solute carrier family 7 member 11)
- CALD1 (caldesmon 1)
- NALF1 (NALCN channel auxiliary factor 1)
- GLIS3 (GLIS family zinc finger 3)
- TXNIP (thioredoxin interacting protein)
- STC1 (stanniocalcin 1)
- MCTP2 (multiple C2 and transmembrane domain containing 2)
- TXNRD1 (thioredoxin reductase 1)
- RUNX1 (RUNX family transcription factor 1)
- MAP1B (microtubule associated protein 1B)
- TRIO (trio Rho guanine nucleotide exchange factor)
- NLGN1 (neuroligin 1)
- IQCJ-SCHIP1 (IQCJ-SCHIP1 readthrough)
- EXT1 (exostosin glycosyltransferase 1)
- NAV3 (neuron navigator 3)
- SIPA1L1 (signal induced proliferation associated 1 like 1)
- DSCAM (DS cell adhesion molecule)
- NDRG1 (N-myc downstream regulated 1)
- ZBTB20 (zinc finger and BTB domain containing 20)
- NR3C1 (nuclear receptor subfamily 3 group C member 1)
- ATXN1 (ataxin 1)
- PTPRG (protein tyrosine phosphatase receptor type G)
- HNRNPA2B1 (heterogeneous nuclear ribonucleoprotein A2/B1)
- SAMD4A (sterile alpha motif domain containing 4A)
- BIRC2 (baculoviral IAP repeat containing 2)
- PDE4D (phosphodiesterase 4D)
- RPS2 (ribosomal protein S2)
- WWTR1 (WW domain containing transcription regulator 1)
- LOXL2 (lysyl oxidase like 2)
- GOLGB1 (golgin B1)
- HLA-B (major histocompatibility complex, class I, B)
- STK17A (serine/threonine kinase 17a)
- SLC14A1 (solute carrier family 14 member 1 (Kidd blood group))
- ABR (ABR activator of RhoGEF and GTPase)
- FAF1 (Fas associated factor 1)
- PALM2AKAP2 (PALM2 and AKAP2 fusion)
- WWOX (WW domain containing oxidoreductase)
- PTK2 (protein tyrosine kinase 2)
- MKI67 (marker of proliferation Ki-67)
- IL6ST (interleukin 6 cytokine family signal transducer)
- TNS3 (tensin 3)
- DLG1 (discs large MAGUK scaffold protein 1)
- SMAD3 (SMAD family member 3)
- NPC1 (NPC intracellular cholesterol transporter 1)
- NFKBIZ (NFKB inhibitor zeta)
- OR51B5 (olfactory receptor family 51 subfamily B member 5)
- VPS13B (vacuolar protein sorting 13 homolog B)
- AHNAK (AHNAK nucleoprotein)
- ELL2 (elongation factor for RNA polymerase II 2)
- CYP1B1 (cytochrome P450 family 1 subfamily B member 1)
- CKAP4 (cytoskeleton associated protein 4)
- IMMP2L (inner mitochondrial membrane peptidase subunit 2)
- ENO1 (enolase 1)
- TNNC1 (troponin C1, slow skeletal and cardiac type)
- EEF1A1 (eukaryotic translation elongation factor 1 alpha 1)
- DOCK5 (dedicator of cytokinesis 5)
- POTEF (POTE ankyrin domain family member F)
- OSMR (oncostatin M receptor)
- HIF1A (hypoxia inducible factor 1 subunit alpha)
- BOD1L1 (biorientation of chromosomes in cell division 1 like 1)
- TENM3 (teneurin transmembrane protein 3)
- PLEC (plectin)
- ANKRD11 (ankyrin repeat domain 11)
- ANTXR2 (ANTXR cell adhesion molecule 2)
- MPP2 (MAGUK p55 scaffold protein 2)
- MAP4 (microtubule associated protein 4)
- SP100 (SP100 nuclear body protein)
- LRRC49 (leucine rich repeat containing 49)
- CDK13 (cyclin dependent kinase 13)
- MPRIP (myosin phosphatase Rho interacting protein)
- RFX8 (regulatory factor X8)
- ZFAND3 (zinc finger AN1-type containing 3)
- CDK14 (cyclin dependent kinase 14)
- NCOA7 (nuclear receptor coactivator 7)
- ANO6 (anoctamin 6)
- IGF1R (insulin like growth factor 1 receptor)
- GFPT2 (glutamine--fructose-6-phosphate transaminase 2)
- HSP90AA1 (heat shock protein 90 alpha family class A member 1)
- FBXL7 (F-box and leucine rich repeat protein 7)
- NUP98 (nucleoporin 98 and 96 precursor)
- NSD2 (nuclear receptor binding SET domain protein 2)
- WDR1 (WD repeat domain 1)
- MSN (moesin)
- WSB1 (WD repeat and SOCS box containing 1)
- AUTS2 (activator of transcription and developmental regulator AUTS2)
- BICD1 (BICD cargo adaptor 1)
- UMAD1 (UBAP1-MVB12-associated (UMA) domain containing 1)
- BMPR2 (bone morphogenetic protein receptor type 2)
- ASH1L (ASH1 like histone lysine methyltransferase)
- ACTN4 (actinin alpha 4)
- TBC1D8 (TBC1 domain family member 8)
- PITPNC1 (phosphatidylinositol transfer protein cytoplasmic 1)
